Gene set: CPC007 VCAP 24H-BRD-K22546959-10.0
Species: Homo sapiens
Database: Enrichr library LINCS L1000 Chem Pert
Set type: genes differentially expressed after treatment with a drug or compound
Resource: https://clue.io/

Up-regulated or higher (34):
ABCC8, ABR, ACOT13, ANKRD2, ANKRD27, ARMC8, ASB1, ASCL1, AZGP1, BABAM2, BTN3A1, CAPN1, CD84, CHIC2, CLDN9, COL5A1, DDX27, DEGS1, EGFR, EMX1, FRAT1, GFI1B, GNG5, GPATCH3, GUCA2B,
HROB, OXA1L, OXCT1, PIK3R3, PSME2, RPN1, STAT5B, TFDP1, TIMM17B

Down-regulated or lower (10):
ADAMTS8, ANAPC5, CAPG, CRB1, DSC3, ENDOU, IL16, MTCL1, NPAT, P2RY2
